# LIVF001-017

Organism: Homo sapiens
Source: Enrichr library LINCS L1000 Chem Pert Consensus Sigs
Set type: genes differentially expressed after treatment with a drug or compound
Resource: https://maayanlab.cloud/sigcom-lincs/#/Download

Up-regulated or higher (246):
ZNF721, KAT6B, ICAM3, ETV1, EEF2, ISG20, GNG7, RPL14, SSR4, ASCL1, RRAGD, HGF, PDIA6, SMARCA2, SESN1, TMEM176B, ZC3HAV1, DXO, ARFGAP3, MYLK, RAB17, MLX, MAGEA6, SRGN, STXBP2,
DNAJB9, FICD, MSX1, SIK1, NAGK, TUBB, CD19, AKR1A1, YME1L1, MZB1, PRDX1, GRIA2, VCP, C4BPA, ERP29, WIPI1, HSPA4L, GFPT1, CGA, CXCL8, RNF167, L1CAM, SORBS2, HSD17B8, AIM2,
MAGEA3, PEBP1, IL13RA2, SLC1A1, CD79B, PTPRN2, GRHPR, PSMB10, SYNM, IMPDH2, TWIST1, SCGB2A2, PER2, RCAN1, NUCB2, PHKA1, GPR37, ZNF160, TDO2, SAP30, FTO, CH25H, SLPI, SLC16A6, CRTAP,
COL4A5, TNFRSF14, BLNK, PURA, WIF1, NNMT, CASP7, CCL18, EIF3I, ALDH1A3, PER1, HSP90B1, LAMA2, CCL2, IFI30, CCL19, PABPC3, JMJD6, HOXC6, DCN, CUEDC2, TBX3, LUM, PCNA, WLS,
ADH1B, LRBA, DNAJC6, SEC31A, AKIP1, CHGB, FMO2, DRAM1, CCL13, PTPRCAP, PER3, MARCO, TXNL4B, GNA11, MEF2C, HP, MICB, LIMCH1, NPRL2, INSR, SIM2, CD53, NOL4, HERPUD1, MBP,
USO1, FOSB, MRPS16, EEF1D, WNT5A, KLHL2, EDF1, ATP6V0B, CCL8, SASH3, FAM114A1, ENOPH1, MOXD1, CFB, IGBP1, TPM2, CRELD2, MICAL1, NPY, PAEP, ASXL2, KRT7, PDE4DIP, NUPR1, HNRNPC,
NR2F1, CREB3, PDIA5, ACTA2, AMDHD2, DYRK3, PYCR1, CXCR4, AGTR1, EDEM1, TFAP2C, VIPR1, HSPA5, CMPK1, DPH5, IRF4, FKBP11, DNAJC12, SLC25A14, SLC39A14, MYH11, SERPINF1, UAP1, TOM1L1, IL13RA1,
SRPRB, HSD11B1, GYPC, EIF2AK3, HDLBP, CXCL3, BPHL, SDF2L1, FXR1, CXCL14, TSLIG3A, GRB14, TCN1, ARF4, CCL21, PLAT, HLA-DQA1, POU2AF1, SERPINA3, NKX3-1, EZR, SERINC5, MANF, BRD2, CD14,
LRIF1, SERP1, CDK2AP2, VPREB1, BICC1, GPNMB, HYOU1, TMEM45A, PDLIM3, MS4A4A, HSPA1A, TNFSF10, ECI2, F13A1, CYP2A6, SEC24C, PLA2G7, RGS4, SEC13, COPA, CHAC1, NR4A2, EEF1A2, GEM, EIF4A3,
MAN1A2, GDF15, GDI2, CTH, FAM50A, CALCOCO2, GOLGA3, SRP54, SORBS3, CXCL2, LOXL2, CUTA, PFKP, NUDCD3, NT5DC2, GRWD1, PRKACB, IL6, SERPINB6, PCLO, UBE2NL

Down-regulated or lower (244):
ABLIM1, ACOX2, ADARB1, ADGRE5, ADIRF, ADM, AHNAK2, AHSP, AIDA, AKR1C3, ALDH2, ALDH3A1, ALDH3A2, ANPEP, ANXA1, ANXA3, AOC1, AOPEP, APOBEC3A, ARAP3, AREG, ARHGEF40, ATP2B4, AZGP1, BACE2,
BCL11B, BCL2A1, BEX1, BEX3, BSG, CA12, CADM1, CAPRIN2, CARD10, CAV1, CCL20, CCND2, CD44, CD9, CDH1, CFTR, CHI3L1, CHST2, CHST7, CKB, CLU, CNIH4, CNN3, COG2, COG5,
COL11A1, COL9A3, COX6B1, CPE, CRABP2, CSF2RB, CSRP2, CSTA, CTNNB1, CYCS, CYP1A1, CYP1B1, CYP27B1, DERA, DHCR7, DHRS2, DKK1, DLD, DNAJB6, DPP8, DSG2, DUSP5, EIF1AY, EIF5A, EMP1,
EMX2, EPB41L4B, EPS8, ERBB2, EREG, ESR1, ETFA, FADS2, FGFBP1, FOXO3, FXYD3, GADD45A, GALC, GALNT12, GAS6, GCA, GCLC, GDE1, GIPC2, GJA1, GLIPR1, GNLY, GOLGA8H, GPX2, GSTA1,
GSTM3, HACD3, HBD, HEBP1, HGSNAT, HIRA, HK1, HMGCS1, HMOX1, HOXA10, IARS2, ID4, IFI27, IFI6, IFITM1, IL1RN, INAVA, ITGA7, ITGAE, KANK1, KDM6A, KRT13, KRT14, KRT19, KRT6A,
KYNU, LAPTM4B, LGALS3, LGALS4, LPAR2, LPAR6, LRP8, LSM5, LSS, LTBP3, LYZ, MAFB, MAGI2, MAMLD1, MAOA, MEST, MFAP5, MINDY1, MMD, MPZL2, MRPL13, MSH2, MSMO1, MT1M, MYB,
NCAM1, NCAPD2, NDUFA3, NEO1, NID1, NOTCH2, NOTCH3, NQO1, NUDT11, PBX1, PCP4, PDGFC, PDLIM4, PERP, PF4, PFKL, PGAP3, PKP1, PLS3, PLXNA1, POLR2I, POSTN, PPBP, PRDX2, PRSS23,
PTPRD, PTPRG, PYCARD, QPCT, RAB4A, RAB5IF, RASA1, RASA4, RBMS1, RCBTB2, RELB, RNF128, RUBCNL, RXRA, S100A10, S100A13, S100A14, S100A6, S100A8, SALL1, SCG5, SELENBP1, SELENOW, SERPINB2, SFN,
SLC15A2, SLC27A3, SLC37A4, SLC6A8, SLC7A5, SNCA, SNRPD2, SOCS2, SPEN, SPINT2, SPRED2, SPRR1B, SQLE, STXBP6, TAGLN2, TAL1, TCAF1, TENM1, TENT4A, TGFA, TIAM1, TIPARP, TKTL1, TMEM158, TMEM164,
TMEM35A, TMT1A, TNFRSF1A, TSPAN6, TSPYL5, TUBA1A, TXNIP, UBE2E3, UPP1, UQCRFS1, VCL, VSNL1, VWF, WDR26, XYLT1, ZFP36L1, ZNF185, ZSCAN18, ZYX
